BC-87-ZP43_0.01uM
Homo sapiens, Harmonizome dataset NIBR DRUG-seq U2OS MoA Box Gene Expression Profiles

Dose=0.01uM, alpha-Cyano-4-hydroxycinnamic acid, Monocarboxylate Transporter 1 (MCT1) Inhibitors targeting SLC16A1 (Novartis, 5328791)

Link: https://pubchem.ncbi.nlm.nih.gov/compound/5328791
Set type: drug perturbation
Association: gene-drug perturbation associations by differential expression of gene following drug perturbation
Measurement: gene expression by RNA-seq

Increased expression (4):
RPL38, RPS29, GPR12, RPS14

Decreased expression (8):
ING4 PBX3 LRRC37B PIF1 FLOT2 LETMD1 BRD3 MCCC2
